# CPC010 VCAP 6H-dactinomycin-10.0

Organism: Homo sapiens
Source: Enrichr library LINCS L1000 Chem Pert
Set type: genes differentially expressed after treatment with a drug or compound
Resource: https://clue.io/

Up-regulated or higher (98):
ACAA2, ACSF2, ADAMTS8, ADCY9, ADRA2A, ADRA2B, ALDH3A1, AREG, ARHGAP19, ARHGEF18, ATP2B1, ATP6V0E1, ATXN1, BTBD2, BTD, C1QB, C6orf62, CCKAR, CCR1, CLCNKB, COPS7B, COPZ1, DAZAP2, DDX27, DLEC1,
DTNA, DTX2, EDEM3, FCGR2C, HADHA, HAVCR1, HTR5A, HUNK, ICA1, ICAM2, IER3IP1, IFNGR1, IFNW1, IFT20, IGHM, IL13RA1, IL17RC, IL22RA1, ITGA8, ITGB3, ITIH4, ITPR1, JMJD7, KAT8, KDM4A,
KRTAP2-4, LAMP2, LETM1, LRP3, MAP4K1, MSX1, NOX1, NPAS2, NPBWR2, NPHS1, NPM1, NR2F6, NR4A3, NRP1, NSUN6, NTRK2, PCLAF, PMP22, POLR1HASP, PRAMEF11, QKI, RTN3, STUM, TAF4, TAX1BP1,
TBC1D1, TBC1D9B, TFCP2, TGFBR2, UBR7, UCP3, UGGT1, XK, ZBTB24, ZNF148, ZNF33B, ZNF783, ZNF79, ZNF839, ZNF93, ZNHIT1, ZNHIT2, ZNHIT6, ZP2, ZPBP, ZRSR2, ZSCAN12, ZYX

Down-regulated or lower (79):
- CRB1 (crumbs cell polarity complex component 1)
- CALM1 (calmodulin 1)
- DTNB (dystrobrevin beta)
- CPNE1 (copine 1)
- SMNDC1 (survival motor neuron domain containing 1)
- CAPRIN1 (cell cycle associated protein 1)
- CCDC33 (coiled-coil domain containing 33)
- CYFIP2 (cytoplasmic FMR1 interacting protein 2)
- DNAJB4 (DnaJ heat shock protein family (Hsp40) member B4)
- PLS1 (plastin 1)
- CIB2 (calcium and integrin binding family member 2)
- ARID5B (AT-rich interaction domain 5B)
- BLOC1S1 (biogenesis of lysosomal organelles complex 1 subunit 1)
- CDC42 (cell division cycle 42)
- ZNF586 (zinc finger protein 586)
- FOXG1 (forkhead box G1)
- HTR1A (5-hydroxytryptamine receptor 1A)
- TIMP2 (TIMP metallopeptidase inhibitor 2)
- SRC (SRC proto-oncogene, non-receptor tyrosine kinase)
- ESRRA (estrogen related receptor alpha)
- CORO1A (coronin 1A)
- OXCT1 (3-oxoacid CoA-transferase 1)
- KLHL21 (kelch like family member 21)
- PSMD2 (proteasome 26S subunit ubiquitin receptor, non-ATPase 2)
- DHRS2 (dehydrogenase/reductase 2)
- BABAM2 (BRISC and BRCA1 A complex member 2)
- CNOT4 (CCR4-NOT transcription complex subunit 4)
- ANXA11 (annexin A11)
- SEC61A2 (SEC61 translocon subunit alpha 2)
- CHIC2 (cysteine rich hydrophobic domain 2)
- DFFA (DNA fragmentation factor subunit alpha)
- CADM4 (cell adhesion molecule 4)
- GOLPH3L (golgi phosphoprotein 3 like)
- ALDH4A1 (aldehyde dehydrogenase 4 family member A1)
- ECEL1 (endothelin converting enzyme like 1)
- CCDC40 (coiled-coil domain 40 molecular ruler complex subunit)
- PLCB3 (phospholipase C beta 3)
- DCP1A (decapping mRNA 1A)
- FBXO11 (F-box protein 11)
- BCAT1 (branched chain amino acid transaminase 1)
- COG7 (component of oligomeric golgi complex 7)
- PGRMC1 (progesterone receptor membrane component 1)
- DKK3 (dickkopf Wnt signaling pathway inhibitor 3)
- AP3S2 (adaptor related protein complex 3 subunit sigma 2)
- TGFBR2 (transforming growth factor beta receptor 2)
- GNAQ (G protein subunit alpha q)
- HPRT1 (hypoxanthine phosphoribosyltransferase 1)
- HOOK1 (hook microtubule tethering protein 1)
- GPATCH8 (G-patch domain containing 8)
- ASGR2 (asialoglycoprotein receptor 2)
- FAM120A (family with sequence similarity 120 member A)
- CAPNS1 (calpain small subunit 1)
- FKBP4 (FKBP prolyl isomerase 4)
- CBFB (core-binding factor subunit beta)
- HESX1 (HESX homeobox 1)
- COPB2 (coat protein complex I subunit beta 2)
- DLK2 (delta like non-canonical Notch ligand 2)
- ESRP2 (epithelial splicing regulatory protein 2)
- BTC (betacellulin)
- JADE2 (jade family PHD finger 2)
- CDC25B (cell division cycle 25B)
- BAD (BCL2 associated agonist of cell death)
- EXOC3 (exocyst complex component 3)
- HEG1 (heart development protein with EGF like domains 1)
- DDX19A (DEAD-box helicase 19A)
- CTNND1 (catenin delta 1)
- EML3 (EMAP like 3)
- CDK10 (cyclin dependent kinase 10)
- ASPN (asporin)
- CIAO3 (cytosolic iron-sulfur assembly component 3)
- MYL9 (myosin light chain 9)
- SNTB2 (syntrophin beta 2)
- EHD1 (EH domain containing 1)
- APRT (adenine phosphoribosyltransferase)
- SORBS3 (sorbin and SH3 domain containing 3)
- DAXX (death domain associated protein)
- SLC35F2 (solute carrier family 35 member F2)
- EED (embryonic ectoderm development)
- ABCF1 (ATP binding cassette subfamily F member 1)
